Organism: Homo sapiens
Source: Enrichr library LINCS L1000 Chem Pert
Set type: genes differentially expressed after treatment with a drug or compound
Resource: https://clue.io/

Up-regulated or higher (116):
AAK1, ABCB6, ABCF2, ACAA2, ACP1, ACP2, ADCY2, ADRA1A, AK2, AKR1C2, ALMS1, AMT, AMZ2, APEH, APOL3, APOL5, ARF6, ARHGAP12, ARID4B, ASB4, ASRGL1, ATG5, ATN1, ATP11B, ATP5PF,
ATXN1, BATF, BCAT2, BCKDK, BCR, BTF3P11, C1orf56, C2CD5, C5, CA12, CACYBP, CASKIN2, CBFA2T2, CBLL1, CCDC144A, CCL5, CD40, CDC20, CDC5L, CDHR1, CDKL1, CEP76, CIZ1, CLN5, CLPX,
CLU, COLGALT2, CXCL11, CYP2E1, DCAF11, DCK, DHX9, DNAI2, DNMT3L, DSG2, ECD, EFNB1, EHMT1, EIF4B, ENSA, EP400, EPN2, ERLIN1, FASTKD1, FCAR, FDFT1, FGA, FOXF1, GCFC2, GDI2,
GGA2, GHR, GORASP2, GPAA1, GPRASP3, GRID2, HEBP1, HHLA1, HLTF, ID4, IL16, IL1R2, ITGA1, ITGA8, ITGB3, KDM4C, KIR3DL1, MACF1, MAPKBP1, MBNL1, MIA2, MLNR, NAXD, NOTCH1, NR0B1,
NR0B2, OLFML2B, PGGHG, PLCE1, PLS1, POLE2, PPP2R5D, PRKAG2, PSORS1C2, RPA2, SDHAF3, SGF29, TRIM13, TRIM2, ZWILCH, ZWINT

Down-regulated or lower (16):
- ANO1 (anoctamin 1)
- ASAP3 (ArfGAP with SH3 domain, ankyrin repeat and PH domain 3)
- ATXN2L (ataxin 2 like)
- CAPNS1 (calpain small subunit 1)
- CAPRIN1 (cell cycle associated protein 1)
- CD7 (CD7 molecule)
- CLN8 (CLN8 transmembrane ER and ERGIC protein)
- COPS7B (COP9 signalosome subunit 7B)
- DNAJB5 (DnaJ heat shock protein family (Hsp40) member B5)
- EML3 (EMAP like 3)
- FZD1 (frizzled class receptor 1)
- FZR1 (fizzy and cell division cycle 20 related 1)
- NPEPL1 (aminopeptidase like 1)
- PTPN21 (protein tyrosine phosphatase non-receptor type 21)
- PTPRC (protein tyrosine phosphatase receptor type C)
- TM4SF1 (transmembrane 4 L six family member 1)

Gene list: CPC016 MCF7 24H-spiperone-10.0
